# CPC016 HEPG2 6H-BRD-K80348542-10.0

Organism: Homo sapiens
Source: Enrichr library LINCS L1000 Chem Pert
Set type: genes differentially expressed after treatment with a drug or compound
Resource: https://clue.io/

Up-regulated or higher (56):
- ANKRD10 (ankyrin repeat domain 10)
- IGSF9B (immunoglobulin superfamily member 9B)
- FAM120A (family with sequence similarity 120 member A)
- PRCP (prolylcarboxypeptidase)
- C11orf71 (chromosome 11 open reading frame 71)
- PWP1 (PWP1 homolog, endonuclein)
- VAPB (VAMP associated protein B and C)
- ALDH4A1 (aldehyde dehydrogenase 4 family member A1)
- C6orf62 (chromosome 6 open reading frame 62)
- ADAMTS8 (ADAM metallopeptidase with thrombospondin type 1 motif 8)
- NPHP4 (nephrocystin 4)
- NHLRC2 (NHL repeat containing 2)
- CXCR5 (C-X-C motif chemokine receptor 5)
- JPT2 (Jupiter microtubule associated homolog 2)
- SKIC2 (SKI2 subunit of superkiller complex)
- ARID4B (AT-rich interaction domain 4B)
- KRT85 (keratin 85)
- FRY (FRY microtubule binding protein)
- DGKA (diacylglycerol kinase alpha)
- ARID5B (AT-rich interaction domain 5B)
- AQP1 (aquaporin 1 (Colton blood group))
- ABCA6 (ATP binding cassette subfamily A member 6)
- CCDC59 (coiled-coil domain containing 59)
- PHKB (phosphorylase kinase regulatory subunit beta)
- ATXN10 (ataxin 10)
- PAN2 (poly(A) specific ribonuclease subunit PAN2)
- PSMA7 (proteasome 20S subunit alpha 7)
- SYK (spleen associated tyrosine kinase)
- ADAMTS7 (ADAM metallopeptidase with thrombospondin type 1 motif 7)
- PMS2P5 (PMS1 homolog 2, mismatch repair system component pseudogene 5)
- CYLD (CYLD lysine 63 deubiquitinase)
- KCND3 (potassium voltage-gated channel subfamily D member 3)
- UBQLN2 (ubiquilin 2)
- PPWD1 (peptidylprolyl isomerase domain and WD repeat containing 1)
- GPR107 (G protein-coupled receptor 107)
- RASGRP2 (RAS guanyl releasing protein 2)
- DDIT4 (DNA damage inducible transcript 4)
- CAT (catalase)
- FGA (fibrinogen alpha chain)
- CALU (calumenin)
- AMDHD2 (amidohydrolase domain containing 2)
- CDC20 (cell division cycle 20)
- PRG4 (proteoglycan 4)
- KIF5C (kinesin family member 5C)
- EPB41L2 (erythrocyte membrane protein band 4.1 like 2)
- BHMT2 (betaine--homocysteine S-methyltransferase 2)
- NOX4 (NADPH oxidase 4)
- PPP6C (protein phosphatase 6 catalytic subunit)
- JADE2 (jade family PHD finger 2)
- LHCGR (luteinizing hormone/choriogonadotropin receptor)
- CA4 (carbonic anhydrase 4)
- CALM1 (calmodulin 1)
- CLINT1 (clathrin interactor 1)
- UTP14A (UTP14A small subunit processome component)
- ART1 (ADP-ribosyltransferase 1)
- HDAC6 (histone deacetylase 6)

Down-regulated or lower (62):
AFF1, RAB27A, RPL39L, RFX5, RBCK1, CD7, TIMCC, ATG12, IDH3A, NARS1, CASKIN2, DBR1, NOP14-AS1, STK10, HSPH1, P2RY2, HFE, ATP6V0A2, RRP8, ERAL1, C2orf68, PKLR, KANSL1L, G3BP2, RBM15B,
CRY2, CENPC, PGRMC1, MELK, SRC, CALR, PDE4DIP, CYP3A4, CRISP3, IFT122, TALDO1, COPB2, CRK, APOL5, P2RY14, FAM135A, CHKA, EPS8L2, EML3, ADRB2, CLTCL1, ANPEP, PATZ1, HADHA, MKNK1,
APOE, IKBKE, CRYBB1, DHRS2, DNAJB1, DNAH3, INF2, APEH, BZW1, TANC2, TLR4, ATP5PO
